Organism: Homo sapiens
Source: Harmonizome dataset LINCS L1000 CMAP CRISPR Knockout Consensus Signatures
Set type: gene perturbation
Association: gene-gene associations by differential expression of gene A following perturbation of gene B
Measurement: gene expression by L1000 assay

Increased expression (250):
RPS4Y1, CYP1B1, C7, ALDH1A2, G0S2, FBXO11, CDC20, CDCA4, RAD51AP1, POLE2, CPM, ABCC4, CLGN, CHRDL1, ACP3, EIF1AY, SFRP1, KDM5D, ADH1B, DLGAP5, DES, NEFH, TFPI, MEIS2, ALDH2,
HERPUD1, RRM2, TSPAN8, KIF14, CCNB2, IL7R, SERPINE2, PLA1A, ARG2, NCAPD3, MDK, ALDH1A3, LEPR, SLC3A1, KANK2, HERC5, CADPS2, IGFBP1, NAV3, SOAT1, PRKAR2B, FBXO5, NMU, SHCBP1, CD320,
CDKN2C, NR2F1, CASP10, LGALS13, YEATS4, OIP5, FXYD2, PAK1IP1, CPVL, IDH2, DCXR, HELLS, TMSB15A, APOA2, SLC37A4, C1orf174, STEAP1, DPYD, STAT3, PSPH, PRUNE2, APOB, TMEM14B, EIF4E, CRISP3,
MYBL1, EEF1A2, BIRC5, SPC25, KIF23, LTBP1, PLBD1, CCNA2, PXMP2, NPY, TNFSF13B, STXBP2, SUB1, FOXM1, ORM1, MOXD1, CDCA3, GTSE1, NCAPG, DPT, BCHE, S100A12, TRMT5, SORBS1, PIR,
GBA1LP, SLIT2, CCL19, KIF18B, KIF20A, XK, CFI, TCF21, PSAT1, FADS1, PPP1R1A, MSMB, PPM1B, MAD2L1, CCR2, SLURP1, NEK2, ASPM, DEGS1, PRDX2, LBR, SMTN, KLK2, ZFP36L1, COL21A1,
RAMP1, KCTD12, OLFM1, C6, PTGIS, CFH, FGF2, SLC4A4, FEN1, ADGRG2, RAF1, WNT5A, CDKN3, TACC1, MCM5, CHKB, MCM6, NPM3, ERCC6L, NR2F2, ESPL1, ADISSP, SPAG16, DBF4, HSD11B1,
FHL1, POGLUT2, STMN1, SIVA1, AOX1, NTS, HADHA, NEIL3, ID1, SACS, EFEMP1, TOP2A, HMGN5, SPON2, IL33, ORC1, MICU2, FABP6, MOK, APOC3, SRGN, NLGN4X, TCEAL9, ACSL4, TSPYL5,
CHAC1, MCM2, KIF18A, ZCCHC24, EREG, TGM2, ANP32E, TMC5, FAM149A, NINL, DTYMK, PCSK1N, AMD1, TROAP, BMP4, UBE2C, ACTL6A, NPY1R, BAG2, ITGAE, STIL, RTN2, WDHD1, TK1, SLC25A15,
FBLN1, PCNX4, SRSF7, RBM3, FANCL, KIF15, NXN, CENPF, TMEM38B, AGTR1, CPOX, PNMA1, IL18RAP, SGMS1, BST2, IARS2, GPC3, LRRC47, AOC3, PSIP1, CDC45, KLK3, PIMREG, BMAL2, KCNK3,
AKAP7, ITSN1, ENPP4, SSBP2, XCL1, P4HB, SNCA, CAV1, SRPX, SPAG5, TMEM158, ITGA4, GLCE, PGC, MED7, BNIP3, OLFM4, FBXO9, RELN, SUSD5, SPDL1, ASRGL1, KAT2B, LSM6, ALB

Decreased expression (250):
KRT14, MAP7, XIC, KRT17, SCGB2A2, PAN2, FCGBP, CA12, SERPINB5, KRT5, ASS1, MBOAT7, S100A10, CLTB, RELB, TRIM29, ADM, ISG20, SOX9, GNAS, HMOX1, IKBKE, PI3, NEBL, CAMK2N1,
RGCC, CDKN1A, AUTS2, DHRS2, ACKR3, KRT23, S100A2, RNF128, NRCAM, GBP2, EIF2S3, HSPB1, SLC31A2, ZNF91, ZBED2, JUNB, GPRC5A, ABLIM1, LSM5, KLK10, TPD52, KRT6A, CCN2, CXCL13, SPATS2L,
MMP12, KRT6B, RFTN1, RGS16, TFF1, KRT7, SIK1, TENT5A, MT1X, ATF3, COXFA4L2, CXCL8, FNDC3B, TNFRSF10B, FAM107A, KLHL24, SAT1, ETHE1, HEY1, HTRA1, SWAP70, OLFML2A, WDR7, FN1, NRN1,
INHBA, SH3BP4, CA2, EFNA1, NNMT, AREG, RBM34, TPP1, MXRA5, DNAJB2, ZNF395, GPX2, SPRR1B, REEP5, SLC12A2, EGR1, SQSTM1, SPRR3, ACTA2, ATP6V0E2, BMAL1, TRAF3IP2, XBP1, EFHD1, CD9,
MTUS1, MARCKSL1, LAMC2, NUPR1, AK1, CRYAB, CSTB, SERPINI1, TNIP1, HK2, TCF4, MVP, SLC2A5, DNAJC12, MYO1B, GALNT1, ENTPD3, MARCHF3, ARF3, CD55, CLDN8, CAPN3, ITPKB, ZG16, INHBB,
MAST4, GALNT3, KLF6, CLDN7, TIPARP, TNFAIP3, PLEKHB1, CTSB, LIPG, SATB2, DOCK9, SPINK4, NDRG1, MUC2, GAB2, ITGAV, MS4A12, PRSS21, ITGA6, FLT3, KLF4, RRAGC, ERMP1, ELMO1, NOX1,
SLC38A1, COL5A2, THBS2, MT1G, NDRG2, RNF167, MAFF, IL32, HMGCS2, GSK3B, AMIGO2, BCL3, CHI3L2, MED13L, ABHD4, MMP9, S100A14, ZYX, HSD11B2, TCN1, OXA1L, NCALD, TRPS1, SLC2A1, BHLHE41,
SLC26A2, ARHGEF6, TSPO, CX3CL1, ABCG1, GRAMD2B, PIGR, PFKP, PTHLH, AIM2, PPFIA1, IGF1R, AQP8, CXADR, IGSF1, PLAUR, TRH, CEACAM7, NTRK2, KRT20, CXCR5, PIGP, TM4SF1, PMAIP1, HSPA1A,
ANXA2P2, KLF9, ANKRD28, CD27, GSN, UCP2, MBD2, PHACTR2, ASXL2, LIMS1, LMO3, SLC46A3, CA4, PTPRCAP, MICAL2, ATP9A, ZNF652, WASL, ELF5, ARHGEF2, TFF3, HSPA6, SMPDL3A, PIP4K2C, FGFBP1,
CYB5R2, GFAP, NOTCH1, MT1H, KLF7, ACD, TAP1, BTG1, SEPTIN4, EHF, EMP1, CERS6, KRT18, SPRR1A, RALA, PEG10, SH3BGR, FOXO1, ALOX5AP, PTK2, INPP4B, WIPI1, SPOCK2, EDN3, LHFPL2

Set: GPR22
G protein-coupled receptor 22. This gene is a member of the G-protein coupled receptor 1 family and encodes a multi-pass membrane protein. [provided by RefSeq, Jul 2008] (NCBI Entrez Gene Database, 2845)
Link: https://ncbi.nlm.nih.gov/gene/2845
